BRD-K99818283_PIK-90_A375_24.0_h_10.0_um
Homo sapiens, Harmonizome dataset LINCS L1000 CMAP Signatures of Differentially Expressed Genes for Small Molecules

Set type: small molecule perturbation
Association: gene-small molecule associations by differential expression of gene following small molecule perturbation
Measurement: gene expression by L1000 assay

Increased expression (25):
- 1060P11.3
- ALDH1A3 (aldehyde dehydrogenase 1 family member A3)
- AQP3 (aquaporin 3 (Gill blood group))
- AZGP1 (alpha-2-glycoprotein 1, zinc-binding)
- CEMIP (cell migration inducing hyaluronidase 1)
- CHI3L1 (chitinase 3 like 1)
- CRABP2 (cellular retinoic acid binding protein 2)
- DECR1 (2,4-dienoyl-CoA reductase 1)
- DRAM1 (DNA damage regulated autophagy modulator 1)
- EIF5A (eukaryotic translation initiation factor 5A)
- ERBB3 (erb-b2 receptor tyrosine kinase 3)
- FST (follistatin)
- GBP2 (guanylate binding protein 2)
- GSN (gelsolin)
- IGFBP3 (insulin like growth factor binding protein 3)
- LPAR2 (lysophosphatidic acid receptor 2)
- MVP (major vault protein)
- PDLIM5 (PDZ and LIM domain 5)
- POLR1D (RNA polymerase I and III subunit D)
- SLC38A2 (solute carrier family 38 member 2)
- SPRED2 (sprouty related EVH1 domain containing 2)
- TCTN1 (tectonic family member 1)
- TIMP3 (TIMP metallopeptidase inhibitor 3)
- TPM2 (tropomyosin 2)
- TRIM2 (tripartite motif containing 2)

Decreased expression (28):
- AKR1B10 (aldo-keto reductase family 1 member B10)
- ALDOC (aldolase, fructose-bisphosphate C)
- ASF1A (anti-silencing function 1A histone chaperone)
- AURKA (aurora kinase A)
- BNIP3 (BCL2 interacting protein 3)
- DDX39A (DExD-box helicase 39A)
- GINS1 (GINS complex subunit 1)
- GPM6B (glycoprotein M6B)
- HERPUD1 (homocysteine inducible ER protein with ubiquitin like domain 1)
- IGHD (immunoglobulin heavy constant delta)
- LTF (lactotransferrin)
- MAGEA3 (MAGE family member A3)
- MAGEA6 (MAGE family member A6)
- MARCKS (myristoylated alanine rich protein kinase C substrate)
- MLLT11 (MLLT11 transcription factor 7 cofactor)
- MYBL2 (MYB proto-oncogene like 2)
- NAV3 (neuron navigator 3)
- PBK (PDZ binding kinase)
- PCP4 (Purkinje cell protein 4)
- PSRC1 (proline and serine rich coiled-coil 1)
- SDF2L1 (stromal cell derived factor 2 like 1)
- SLC2A1 (solute carrier family 2 member 1)
- SLPI (secretory leukocyte peptidase inhibitor)
- SUZ12 (SUZ12 polycomb repressive complex 2 subunit)
- TUBB2A (tubulin beta 2A class IIa)
- TUBG1 (tubulin gamma 1)
- TYMS (thymidylate synthetase)
- VLDLR (very low density lipoprotein receptor)
